GSE117045_3_v_0_amphetamine_mouse
Mus musculus (genes given as human orthologs), Harmonizome dataset RummaGEO Drug Perturbation Signatures

ac line collaborative cross gender male phenotype control amphetamine striatum age ~6 months vs ao line collaborative cross gender male phenotype overactive amphetamine striatum age ~6 months (RummaGEO, )

Study: GSE117045
Link: https://rummageo.com/term-search?q=GSE117045
Set type: drug perturbation
Association: gene-drug perturbation associations by differential expression of gene following drug perturbation
Measurement: gene expression by RNA-seq

Increased expression (1):
COX5B

Decreased expression (1):
S100B
